Wild Yap-Activated Embryonic Stomach GSE103257 1
Mus musculus, Enrichr library RNAseq Automatic GEO Signatures Mouse

Study: GSE103257
Set type: genes differentially expressed between conditions of a GEO RNA-seq study

Up-regulated or higher (250):
Aif1l, Hmgcs1, Fndc5, Ston1, Adamts9, 2310022B05Rik, Adh1, Fads3, Ddah1, Aacs, Thsd7a, Lss, Tns1, Prr5l, Sdf2l1, Pmp22, Slc38a4, Csf1, Sh3rf2, Slf2, Calcr, Idi1, Msx1, Ripk2, Rai14,
Cemip, Gpc3, Gdf6, Mfsd2a, Serpinb6b, Sim2, Nectin2, Synpo2l, Pim1, Ctps1, Hs6st2, Masp1, Wnt11, Pals2, Col4a4, Cfh, Eif4ebp1, Popdc3, Ppfibp1, Rxfp1, Snai1, Iffo2, Tcf7, E2f7, Pdia6,
Fgf5, Pdlim2, Dnajc3, Col4a3, Ccnd1, Unc5b, Dzip1l, Mvd, Ryk, Msmo1, Wls, Dmrt1, Cdk1, Limch1, Golim4, Septin11, Wnt6, Galnt14, Dab2, Ccdc42, Zyx, Kcnf1, Plau, Arhgap29, Kazn,
Nsdhl, Ccn1, Tead4, Dcbld2, Psat1, Lhx2, Rbms3, Trabd2b, Samhd1, Nanos1, Pxdc1, Matn3, Megf10, Sostdc1, Camk4, Slc2a3, Cyp51, Rbms1, Adrb3, Igfbp2, Flrt2, Rps15a-ps8, Htra2, Mmp23, Smad7,
Popdc2, Id1, Plekha2, Ntng2, Col24a1, Prrx2, Rin1, Slc22a1, Pcolce, Anxa3, Ier5, Plcd3, Cacna2d2, C1qtnf3, Abcg2, Stard8, Foxd1, Tchh, Nog, Bhlha9, Id2, Arhgap45, Ajuba, Pdgfc, Tmem88,
Arl4c, Bex1, Syde1, Piezo2, Insig1, Hgf, Ikzf4, Olfml1, Slc1a6, Bex3, Smad6, Slc16a1, Dkk2, Ckap4, Egfl6, Rab3il1, Canx, Sytl2, Prr5, Slc35e4, Dok5, Pik3r5, Axin2, Tspan4, Popdc1,
Tnfsf4, Adam9, Tenm3, Phlda2, Manf, Snx18, Kcna7, Trub1, Kdr, Plat, Nuak1, Man1c1, Chpt1, Xkr4, Mybpc1, Irs2, Tanc1, Alx1, Csdc2, Gask1b, Fam107b, Acly, Neb, Hspa5, Scarf2,
Scd1, Specc1, Wwc2, Impact, Yif1b, Amotl2, Irf5, Rnd3, Radil, Prkaa2, Igfbp3, Bach2, Fgf11, Tfpi, Dock4, Crim1, Cacna1s, Slit3, Cryab, Npr3, Fdps, Emp2, Cx3cr1, Sptb, Cpz,
Lef1, Zim1, Gm10167, Lats2, Mrc1, Arxes2, Ppp1r18, Dse, Hk3, Col8a1, Tnfrsf19, Tbx2, Palm3, Wif1, Serpinb9b, Greb1l, Id3, Efemp1, Pmp2, Glrb, Pgam1, Tbxa2r, Cthrc1, Nab2, Atrnl1,
Wtip, Ndnf, Slc16a3, Arhgdib, Suco, Eno3, Odc1, Prss23, Skor1, Gja1, Lin28a, Ptchd4, Ccn4, Prkci, Lrch2, Bmp10, Casq2, Mest, Grik1, Tbx20, Cpne1, Cux2, Slc1a3, Pdzrn3, Eif1a

Down-regulated or lower (250):
Pcp4l1, Ret, Cldn15, Cacna1h, Ap1m2, Gpr37, Colec10, St6gal2, Myo6, Gfra1, Ckb, Irf6, Gdnf, Scn3b, Lsp1, Phox2b, Trp53inp2, Ank, Akr1c13, Dock9, Neurl1a, Nipal3, Calcrl, Cpn1, Smox,
Mapk13, Actg2, Chrna3, Epcam, Mecom, Stk26, Stmn2, Phox2a, Galnt18, Myom1, Rspo2, Hdac5, Scara5, Fhdc1, Ugt8a, Hes6, Brsk2, Pgap4, Cxcr4, Pak1, Bche, Ppp1r12b, Pitx1, Sncg, 1600014C10Rik,
Tyro3, Misp, Vcam1, Sntb1, Dtx1, D630039A03Rik, Iqgap2, Asb2, Gsta4, Filip1, Sult1d1, Lgi4, Gap43, Mmp15, Apba2, Sh3bgr, Clic6, Dkk3, BC030870, Tnik, Cnn1, Kcnk3, Sntg2, Plcb4, Uchl1,
Ehbp1l1, Elf1, Pepf, Foxa2, Adcyap1r1, Sox10, Fgfr2, Aldh1a7, Synpo2, Sfta2, Olfm1, Cdh16, Grb7, Tspan8, Vipr2, Cntn3, Prkcz, Elavl3, Dnajc22, Pdcd4, Zbtb42, Lrig1, Ntn1, Podxl2, Tspan15,
Gna14, Cdh18, Bmf, Edaradd, Gm2830, Itpka, Cyp2j6, Tes, Kif21a, Pls1, Arl14, Rgmb, Trpv6, Pdlim3, Tm4sf5, Dtna, Slitrk6, Fbp2, Shtn1, Adcy5, Gdap1l1, Lypd6, Mgst3, Lrrc4b, Eef2k,
Pnma8a, Stard10, Rtl3, Cotl1, Pam, Sox21, Myrip, Hap1, Dsc2, Ugt2b34, Psd, Ryr3, Bmp5, Arvcf, Foxa1, Tgfb1i1, Pde9a, Fstl5, Kbtbd11, Rcor2, Cldn7, Trpc3, Aatk, Dmpk, Smpd3,
Dpysl4, Fabp7, Spdef, Angptl6, Camsap3, Spint2, Enpp3, Serpini1, Dcbld1, Slc39a4, Ptp4a3, Cartpt, Ripk4, Cyp3a13, Gipc2, Fgf13, Dtx4, Elavl4, Arhgef19, Mylk, Mxd4, Kcnd3, Kcnq2, Akr1c12, Grhl2,
Rnf128, Irag1, Wfdc2, Pde1b, Exph5, Dlx1, Mnx1, Stmn4, Tmprss4, Lin7a, Akap19, Fbxl22, Ppp1r1a, Clvs1, Foxf1, Pnck, Castor2, F2rl1, Vsig1, Pllp, Crb3, Cgn, Ina, Etv1, Col23a1,
Shd, Angptl1, Homer2, Cldn6, Dpyd, Tmc7, Kit, Dlx2, Ihh, Maob, Vsig2, Tubb3, Cped1, Fibin, Prss8, Gstm1, Edil3, Stmn3, Hoxd3, Tspan13, Mgat5b, Cpm, Ap3b2, Mapk10, Slain1,
Fxyd3, Gal, Gjd2, Hnf4a, Myh11, P2ry1, Ednrb, Tagln3, Lypd6b, Tmprss2, Sox2, Aqp4, Ccdc88c, Foxd3, Pla2g1b, Ascl1, Edn3, Gnaz, Rab15, Rtn1, Gpr17, Ctxnd1, Grm3, Acss1, Gria4
